Organism: Homo sapiens
Source: Harmonizome dataset Tahoe Therapeutics Tahoe 100M Perturbation Atlas
Set type: drug perturbation
Association: gene-drug perturbation associations by differential expression of gene following drug perturbation
Measurement: gene expression by RNA-seq

Increased expression (100):
EFNA5 EXT1 ASPH TRIO ADAMTS6 SAMD4A PRKG1 DST HMGA2 AHNAK AKAP12 DTNA NEDD4L PBX3 HIVEP2 SDCCAG8 ABL2 PTPRG SAMD3 EEF1A1 MACF1 SLC8A1 INTS6 MYO10 MYH9
MARCHF4 NALF1 HSPA8 HDAC9 FLNA ANO6 DYNC1H1 PRKCE KIAA1549L KIAA1217 NAV1 RUNX1 IMMP2L DOCK4 LIMCH1 TEAD1 EEF2 NPM1 RASSF8 ERRFI1 DOCK1 ASAP1 CRIM1 IGF2BP2 NTM
PLOD2 SIPA1L1 CD163L1 OGT PRELID2 MGAT5 ZNF638 EIF4B PHACTR1 ZSWIM6 HNRNPA2B1 KDM4C ERC1 AEBP2 PTPRD ITGA6 AGAP1 SMYD3 FMNL2 SMURF2 MICAL2 KCNQ5 CORO1C MAP4K4 SATB2
RABGAP1L CDK14 PLEC NAV3 EGFR PPP6R3 EPB41L2 RAD51B PITPNC1 ZEB1 CTBP2 CDH13 PRKDC DSCAM PPP1R10 EIF4G3 PPP1R15A RPS18 LPP RNF213 PLEKHA5 EPG5 DOCK5 SON TMPRSS15

Decreased expression (100):
GAPDH, FTL, TMSB10, VIM, PABPC1, RPS6, PTMA, MT2A, HSP90B1, ACTG1, EIF1, POTEF, RPLP1, RPS19, RPL23, ERO1A, UGCG, RPS13, PKM, RPS8, RPLP0, HMGA1, CALM1, RPL35A, RPL8,
RPS23, RPS25, SERPINE1, MMP12, RPLP2, LOC112694756, RPL19, P4HA1, RPL32, GNAS, TPT1, TPM4, PFN1, YBX3, RPL7, NUCKS1, ADAM9, KPNB1, SEPTIN7, RPL11, RPS24, RPL36, RPL5, ANXA2, RPL30,
RPL31, RPL37A, RTN4, RPL36A, NUP58, RPL34, RPL13A, HSPA5, RPL12, KMT2E, ZNF292, RBPJ, RPS16, WSB1, PPP3CA, RPS5, PNISR, P4HB, RPS21, WDR45B, EIF4A1, LRRFIP1, FOSL1, PTBP3, NAMPT,
MTDH, RPS29, RPL28, RPS27A, VDAC1, RPL37, ACTR2, RPL35, RPL27A, RPS20, BTG1, RPL38, PDIA3, ELL2, UBC, RPL9, RPS15, RAB1A, UQCRB, NDRG1, RPS11, RPS10, ARID4B, MAP3K2, TFG

Set: Fluvoxamine (maleate)_LOX-IMVI
Fluvoxamine (maleate) perturbation in LOX-IMVI cell line (Tahoe Therapeutics)
